# BRD-K30849099_-666_MCF7_6.0_h_10.0_um

Organism: Homo sapiens
Source: Harmonizome dataset LINCS L1000 CMAP Signatures of Differentially Expressed Genes for Small Molecules
Set type: small molecule perturbation
Association: gene-small molecule associations by differential expression of gene following small molecule perturbation
Measurement: gene expression by L1000 assay

Increased expression (60):
- 1060P11.3
- ADH1B (alcohol dehydrogenase 1B (class I), beta polypeptide)
- ANKRD10 (ankyrin repeat domain 10)
- ANXA4 (annexin A4)
- ASCL1 (achaete-scute family bHLH transcription factor 1)
- ASNS (asparagine synthetase (glutamine-hydrolyzing))
- ASS1 (argininosuccinate synthase 1)
- BEX1 (brain expressed X-linked 1)
- BTG2 (BTG anti-proliferation factor 2)
- CACNA2D2 (calcium voltage-gated channel auxiliary subunit alpha2delta 2)
- CAV1 (caveolin 1)
- CCND2 (cyclin D2)
- CD24 (CD24 molecule)
- CD9 (CD9 molecule)
- CDC42EP3 (CDC42 effector protein 3)
- CDH1 (cadherin 1)
- CDKN1A (cyclin dependent kinase inhibitor 1A)
- CHAC1 (ChaC glutathione specific gamma-glutamylcyclotransferase 1)
- COL4A5 (collagen type IV alpha 5 chain)
- CPB1 (carboxypeptidase B1)
- CPE (carboxypeptidase E)
- DEGS1 (delta 4-desaturase, sphingolipid 1)
- DNAJB9 (DnaJ heat shock protein family (Hsp40) member B9)
- EDN1 (endothelin 1)
- ETS2 (ETS proto-oncogene 2, transcription factor)
- EXT1 (exostosin glycosyltransferase 1)
- FGFR2 (fibroblast growth factor receptor 2)
- GSPT2 (G1 to S phase transition 2)
- H1-2 (H1.2 linker histone, cluster member)
- H2AC6 (H2A clustered histone 6)
- H2BC5 (H2B clustered histone 5)
- HDAC9 (histone deacetylase 9)
- HSD17B6 (hydroxysteroid 17-beta dehydrogenase 6)
- HSPA8 (heat shock protein family A (Hsp70) member 8)
- IFI6 (interferon alpha inducible protein 6)
- IFIT1 (interferon induced protein with tetratricopeptide repeats 1)
- JUN (Jun proto-oncogene, AP-1 transcription factor subunit)
- LEFTY1 (left-right determination factor 1)
- MMP12 (matrix metallopeptidase 12)
- MTSS1 (MTSS I-BAR domain containing 1)
- NPTX2 (neuronal pentraxin 2)
- NT5E (5'-nucleotidase ecto)
- PGK1 (phosphoglycerate kinase 1)
- PID1 (phosphotyrosine interaction domain containing 1)
- PLEKHM1 (pleckstrin homology and RUN domain containing M1)
- PNMA8A (PNMA family member 8A)
- PRSS2 (serine protease 2)
- PRUNE2 (prune homolog 2 with BCH domain)
- RAC2 (Rac family small GTPase 2)
- RNASE1 (ribonuclease A family member 1, pancreatic)
- RND3 (Rho family GTPase 3)
- SPINK1 (serine peptidase inhibitor Kazal type 1)
- SST (somatostatin)
- TCEAL9 (transcription elongation factor A like 9)
- TFF3 (trefoil factor 3)
- TMEM158 (transmembrane protein 158)
- TPGS2 (tubulin polyglutamylase complex subunit 2)
- TUFT1 (tuftelin 1)
- UGT2B17 (UDP glucuronosyltransferase family 2 member B17)
- VEGFA (vascular endothelial growth factor A)

Decreased expression (30):
CHPT1, ALDH1A3, GADD45B, APOD, BBOX1, INPP4B, RRP12, EVL, SOX11, LOX, LTF, NQO1, CLDN10, KRT7, MREG, BHLHE41, NFIB, FABP7, CSTA, ALDH3A1, CXCL5, GRWD1, PRKCD, MAGEA6, MAGEA12,
CCL21, TFAP2B, SORL1, LAMC1, KYNU
